Organism: Homo sapiens
Source: Harmonizome dataset LINCS L1000 CMAP Chemical Perturbation Consensus Signatures
Set type: small molecule perturbation
Association: gene-small molecule associations by differential expression of gene following small molecule perturbation
Measurement: gene expression by L1000 assay

Increased expression (10):
- SYNGR3 (synaptogyrin 3)
- KIF14 (kinesin family member 14)
- GPR161 (G protein-coupled receptor 161)
- FSD1 (fibronectin type III and SPRY domain containing 1)
- LAMA4 (laminin subunit alpha 4)
- PPIG (peptidylprolyl isomerase G)
- KRT9 (keratin 9)
- BID (BH3 interacting domain death agonist)
- CHN1 (chimerin 1)
- GPR50 (G protein-coupled receptor 50)

Decreased expression (8):
ZDHHC6, DUSP3, TM9SF3, TTN, ST3GAL4, MYOT, KRT19, SRSF5

Gene list: BRD-K51592421
